Gene set: CPC014 HA1E 6H-a-1065-10.0
Species: Homo sapiens
Database: Enrichr library LINCS L1000 Chem Pert
Set type: genes differentially expressed after treatment with a drug or compound
Resource: https://clue.io/

Up-regulated or higher (91):
AGK, TP53BP1, MARK1, COPZ1, HBB, CLEC4A, AP3S2, COL19A1, ANXA2P1, CASP6, CAPG, ARMH3, INPP5D, ECD, COL1A1, PTGES, XK, IFNGR1, RECK, APRT, TMED10, TBX10, ZNF83, ACSBG1, CSF3R,
AGO1, ALPL, MTCL1, CYBB, FAM182B, COLQ, ARHGEF10, RELB, TNPO2, APEX1, CHIC2, CAPN10, CCND2, ENDOU, IFRD1, PSMA7, CCNF, CAPN1, HCCS, DNAJC15, SMC1A, ZNF862, CNOT7, CACNG5, DERA,
OXSM, ACAA2, PSMD9, FBXO9, MFNG, IKBKB, ABCC8, SMNDC1, DCAF11, COMT, FADS1, LTF, APIP, PTK2B, B4GALT3, GPX1, EDEM2, POU5F1P4, ANK2, ZSCAN32, CYB561, ADM, UBR5, CCR9, CREM,
PRDM5, FEM1B, FUS, CHRNG, PAGR1, ZNF821, CCKBR, ADAM17, TLCD3A, EHD3, ALG12, ASPHD1, GPER1, ATP6V0A1, KRT84, ARHGAP33

Down-regulated or lower (55):
ATP5PO, ABHD2, ATP6V1D, AMOT, KLHL21, PDIA6, ASS1, ERLIN1, CORO1A, GAPDH, NREP, TIGAR, ETF1, CPSF7, FNBP1, CPNE3, CBFA2T2, IGLV2-23, GH1, BSPRY, GFRA2, KIAA0753, HSPH1, RETREG2, BRD3OS,
ZNF586, OLFML2B, CDHR1, CHI3L1, IGFBP2, CCND3, CD164, MELK, EML3, CENPC, DSN1, IL6ST, GRM2, CLNS1A, ADH5, CDK10, RAI14, IGFBP1, KRT12, HGF, ACKR4, DLK2, NOP14-AS1, EED, CTNND1,
EZH1, CALM1, TOMM70, IGHM, CCHCR1
